Organism: Homo sapiens
Source: Harmonizome dataset CM4AI KOLF21J CRISPRi Gene Perturbation Atlas
Set type: gene perturbation
Association: gene-gene perturbation associations by differential expression of gene A following perturbation of gene B
Measurement: gene expression by RNA-seq

Increased expression (266):
PCDHA2, MS4A4E, PI15, LIPH, BSND, SCGB3A1, TRIM15, CELA3B, PON1, OR2B6, GLYAT, TOMM20L, GJA10, SCGN, FAM167A, MAP3K7CL, SECTM1, COX7A1, OR2A1, NKX3-1, ZNF98, ARHGDIB, MEP1B, NRN1, SIX6,
AGTR1, MYBPHL, SLC6A2, LRRC55, UCP3, SLC46A3, ZNF324B, SYNGR3, S100A1, FOXJ1, OR5V1, ACTR5, CRYGA, VSX1, CORO6, SLC39A12, UBE2NL, TDRD6, GUCY2D, GADL1, KCNJ6, SLC15A5, TYRP1, LILRB3, FOLR2,
ADH1B, MED12, TAS2R1, GPR22, MYOM2, SLC23A1, TRPV2, API5, THSD8, NIBAN3, CCDC9B, SQOR, NECTIN1, CES4A, OTOA, HBG2, CCER2, MYH2, PEA15, DUSP8, STMN4, DERPC, SMIM33, CRYZL2P-SEC16B, PRRT1B,
GREP1, SMIM43, CCDC200, H2BW2, DEFB131B, CFAP141, CCDC187, CFAP77, MINAR1, TBXT, CPHXL2, FRG2C, STX1B, NPIPB9, CXCL14, TMEM236, IDO2, ANXA10, DRC5, NXPE1, CLDN9, TUBA3D, CFAP99, ARL5C, GDA,
ZNF575, MIP, SLC9A6, FMOD, CSGALNACT1, ACSL5, GRAP, OR52E4, HTR3E, PRDM7, MLANA, IL1R1, C7orf57, GLIPR1L2, C1QL3, PRB2, CLEC16A, ECM1, LCN1, TIGD3, KLF1, IL21R, WFDC1, SCT, MAB21L3,
RANBP3L, SNAPC4, C2CD4D, PCDHGA7, NANOGNB, ANKRD61, CALML6, SERPIND1, GP1BB, RPA4, IL17REL, GFI1B, IGFBP5, FATE1, HHATL, CLRN2, S100Z, VWA3B, TEKT1, ANKS4B, NTN5, DLX3, GPR61, BCL2L15, RIBC1,
PHGR1, INSL6, RASA4, HLA-G, SYT5, BTG4, HTR1B, TPPP3, CATIP, EGR2, SLC31A2, CHRNA1, CHRNA6, CTXN2, OCM, ITGB2, IGSF6, AMN, TPPP2, GOLGA8T, ALOX5AP, GALP, GPD1, MROH2A, VTCN1,
IL17B, RAB7B, DNAH8, FGF16, CETP, KCNH3, TAS2R46, TTC36, TGM4, GREM1, PF4V1, FAT4, ADRA1B, SLITRK3, RAD51, ITIH6, MC5R, ITIH4, ABCA2, LPAR5, SLC22A6, EXOC5, PLA2G10, SUN3, ABCA6,
CROCC2, ALDH8A1, CCDC87, RNASE6, FXYD2, IVD, ACP6, EPOR, SNAI1, PGAP1, PLD2, CTNND1, TMEM272, KCTD11, NCCRP1, ACBD3, MINPP1, CPNE4, PLEKHA1, PDIA4, RIC8B, XRCC3, CMKLR1, RSPH9, PIRT,
SULT6B1, SMAP2, PCDH11X, RTN3, TAF7, WDR7, NUAK1, GLS, WDHD1, SH3PXD2B, SYT7, ZDHHC18, HSPA5, OCRL, COASY, BAG2, PARD3B, TSR1, CEP128, POLD4, ZNF600, RXRB, COMMD8, MUL1, NOL8,
MAP3K4, FKTN, TMEM74, HTR1F, NICOL1, TEDC2, ATOSA, MYO15B, ASPHD1, ISG15, TCTA, EPM2AIP1, RFC2, THADA, SEC22B, BSDC1

Decreased expression (119):
- PRKN (parkin RBR E3 ubiquitin protein ligase)
- SOX21 (SRY-box transcription factor 21)
- RNPEPL1 (arginyl aminopeptidase like 1)
- NCMAP (non-compact myelin associated protein)
- PKD1L1 (polycystin 1 like 1, transient receptor potential channel interacting)
- RAP2B (RAP2B, member of RAS oncogene family)
- NFAM1 (NFAT activating protein with ITAM motif 1)
- SPOCD1 (SPOC domain containing 1)
- SENP2 (SUMO specific peptidase 2)
- BACH2 (BACH transcriptional regulator 2)
- CLCN1 (chloride voltage-gated channel 1)
- HMX2 (H6 family homeobox 2)
- MPP4 (MAGUK p55 scaffold protein 4)
- KLHL25 (kelch like family member 25)
- VPS37C (VPS37C subunit of ESCRT-I)
- BTF3 (basic transcription factor 3)
- PCDHB14 (protocadherin beta 14)
- GAPVD1 (GTPase activating protein and VPS9 domains 1)
- TNFSF13B (TNF superfamily member 13b)
- THAP12 (THAP domain containing 12)
- SVBP (small vasohibin binding protein)
- ELAPOR1 (endosome-lysosome associated apoptosis and autophagy regulator 1)
- GOLGA6L7 (golgin A6 family like 7)
- ZNF70 (zinc finger protein 70)
- ZNF524 (zinc finger protein 524)
- GPR37 (G protein-coupled receptor 37)
- DUSP6 (dual specificity phosphatase 6)
- ZNF441 (zinc finger protein 441)
- DDTL (D-dopachrome tautomerase like)
- KDM4A (lysine demethylase 4A)
- SEMA3G (semaphorin 3G)
- MYH11 (myosin heavy chain 11)
- CCDC97 (coiled-coil domain containing 97)
- SIM2 (SIM bHLH transcription factor 2)
- PARP1 (poly(ADP-ribose) polymerase 1)
- ACTB (actin beta)
- BTNL2 (butyrophilin like 2)
- ALOX15B (arachidonate 15-lipoxygenase type B)
- ZMYND12 (zinc finger MYND-type containing 12)
- LYL1 (LYL1 basic helix-loop-helix family member)
- RASL11A (RAS like family 11 member A)
- GPR150 (G protein-coupled receptor 150)
- SMIM10 (small integral membrane protein 10)
- STBD1 (starch binding domain 1)
- SSUH2 (ssu-2 homolog)
- OR56A1 (olfactory receptor family 56 subfamily A member 1)
- SHOC2 (SHOC2 leucine rich repeat scaffold protein)
- ARL9 (ARF like GTPase 9)
- CCDC159 (coiled-coil domain containing 159)
- CEL (carboxyl ester lipase)
- LIPT2-AS1 (LIPT2 antisense RNA 1)
- SNX31 (sorting nexin 31)
- RPS23 (ribosomal protein S23)
- CTSK (cathepsin K)
- RPS29 (ribosomal protein S29)
- TMBIM1 (transmembrane BAX inhibitor motif containing 1)
- C10orf95 (chromosome 10 open reading frame 95)
- PCSK2 (proprotein convertase subtilisin/kexin type 2)
- MAP6D1 (MAP6 domain containing 1)
- MASP2 (MBL associated serine protease 2)
- GALNT3 (polypeptide N-acetylgalactosaminyltransferase 3)
- PPP1R35 (protein phosphatase 1 regulatory subunit 35)
- ATP6V1E1 (ATPase H+ transporting V1 subunit E1)
- NDUFS4 (NADH:ubiquinone oxidoreductase subunit S4)
- KCNJ3 (potassium inwardly rectifying channel subfamily J member 3)
- CELF4 (CUGBP Elav-like family member 4)
- PDGFB (platelet derived growth factor subunit B)
- ATP5MC1 (ATP synthase membrane subunit c locus 1)
- HSF2BP (heat shock transcription factor 2 binding protein)
- RBKS (ribokinase)
- ALDH9A1 (aldehyde dehydrogenase 9 family member A1)
- PABPC4 (poly(A) binding protein cytoplasmic 4)
- TFCP2L1 (transcription factor CP2 like 1)
- MAVS (mitochondrial antiviral signaling protein)
- LYST (lysosomal trafficking regulator)
- COX20 (cytochrome c oxidase assembly factor COX20)
- TEX2 (testis expressed 2)
- ACVR1C (activin A receptor type 1C)
- CYP27A1 (cytochrome P450 family 27 subfamily A member 1)
- FADS1 (fatty acid desaturase 1)
- ID4 (inhibitor of DNA binding 4)
- MTNAP1 (mitochondrial nucleoid associated protein 1)
- LAGE3 (L antigen family member 3)
- YPEL2 (yippee like 2)
- RPS19 (ribosomal protein S19)
- DCTN5 (dynactin subunit 5)
- MMAA (metabolism of cobalamin associated A)
- RMND5A (required for meiotic nuclear division 5 homolog A)
- SIL1 (SIL1 nucleotide exchange factor)
- KIAA1586 (KIAA1586)
- PTTG1 (PTTG1 regulator of sister chromatid separation, securin)
- NPEPPS (aminopeptidase puromycin sensitive)
- NEIL1 (nei like DNA glycosylase 1)
- CLCN2 (chloride voltage-gated channel 2)
- POLQ (DNA polymerase theta)
- AKAP8L (A-kinase anchoring protein 8 like)
- PCDHB12 (protocadherin beta 12)
- RXFP1 (relaxin family peptide receptor 1)
- RPS15 (ribosomal protein S15)
- C6orf120 (chromosome 6 open reading frame 120)
- ODF2 (outer dense fiber of sperm tails 2)
- MYL6 (myosin light chain 6)
- CEBPB (CCAAT enhancer binding protein beta)
- MPPE1 (metallophosphoesterase 1)
- TMEM106C (transmembrane protein 106C)
- UBA52 (ubiquitin A-52 residue ribosomal protein fusion product 1)
- DERL2 (derlin 2)
- SMIM10L2B (small integral membrane protein 10 like 2B)
- MAEA (macrophage erythroblast attacher, E3 ubiquitin ligase)
- ZNF853 (zinc finger protein 853)
- ZNF687 (zinc finger protein 687)
- DYSF (dysferlin)
- SLC30A1 (solute carrier family 30 member 1)
- HLCS (holocarboxylase synthetase)
- ALG5 (ALG5 dolichyl-phosphate beta-glucosyltransferase)
- SLC39A14 (solute carrier family 39 member 14)
- SLC39A11 (solute carrier family 39 member 11)
- CUTA (cutA divalent cation tolerance homolog)
- PRKAR2B (protein kinase cAMP-dependent type II regulatory subunit beta)

Gene set: ECD
ecdysoneless homolog (Drosophila).  (NCBI Entrez Gene Database, 11319)
